Organism: Homo sapiens
Source: Harmonizome dataset CM4AI KOLF21J CRISPRi Gene Perturbation Atlas
Set type: gene perturbation
Association: gene-gene perturbation associations by differential expression of gene A following perturbation of gene B
Measurement: gene expression by RNA-seq

Increased expression (279):
SLC24A4, HSPB6, S1PR1, SLC2A5, NOD2, DUOX2, ARSI, TRAT1, HSD3B7, OLIG2, ARHGEF10, RERGL, GSC, CYP26A1, PSD2, CAPSL, CNTN3, SMCO2, FAM181B, SLC10A4, RHOJ, C22orf31, NANOS2, SULT1A3, XPNPEP2,
CARD18, TNC, ASB10, ADH1A, NPAP1, SCGN, CRISP1, DCAF4L1, PCDHB4, PDLIM4, CD1D, CELF3, ATP9B, SLC46A1, PKD1L1, XAF1, PEAR1, TNFSF13, GYPB, SPINK13, NAA11, DDX27, RRP15, CAPS, RASSF6,
LGALS4, KLLN, GYS2, MYL3, CFAP47, CFAP53, S100A1, CLEC5A, CRX, SPECC1L, GPR26, ADAD2, MYEF2, HEXB, ARHGEF15, RFPL3, SPRR1B, NOTUM, BUB1B, HCST, KCNIP3, EPHB3, PIGC, LY6S, CNIH2,
TBC1D32, CEACAM5, LMNTD1, IFIT1B, PAPOLB, GPCPD1, ASB7, RAB36, OR52E4, TBX10, SPATA31F3, OSTN, STX11, DDC, IRAG2, LY6S-AS1, KIF1C-AS1, LOC124902436, H2BW2, TERB2, CFAP206, CABCOCO1, ODAD4, CCDC163, TCIM,
EPOP, TTLL13, GGTA1, SPATA31H1, NDP, TUBA4B, TLR2, TACSTD2, OR11A1, MSX2, PAK2, CCR6, IRF3, CCDC13, CAPN11, ACTL8, LIPK, IZUMO1, HBA2, GZMM, RNF113B, CCNT1, TNPO2, LRRC72, FMR1NB,
SAMD11, PGA5, ALG10B, RBM45, CELA2A, NR0B1, GLIPR1L2, CCR9, BDP1, ZAN, AKAP5, GAGE10, GOLGA6A, GOLGA6B, CALHM2, CD53, CGB7, DRD2, C2CD4A, APBB1IP, RAB5C, LMOD2, PRR23A, CLEC18C, HOOK3,
LCN2, DNAJB13, NIM1K, CYP8B1, PREX1, EDN1, OPRK1, S100A14, DSN1, BTNL3, C11orf91, DEFB107B, ANKRD63, KCNN4, CYP26B1, HRCT1, NKX6-1, MYADML2, GPR149, BHMT, KCNA5, PCDHAC1, MEIS1, CEND1, EOMES,
TTC22, TTC28, CCDC177, CLEC1A, CCNI2, SLC22A24, EGR3, COPS2, KLK5, HMGB4, NT5DC4, SCNN1B, AGAP9, DEFA5, CDH17, SDS, NCOA7, GALNTL5, SNTN, PSMA1, CCNO, ANXA1, FZD1, SHBG, TAS2R43,
TRIM29, OR13A1, ACTR1A, SLX1B, CARD9, DDX4, MAPK8IP2, LRRC38, KCNJ15, RNF224, ZNF534, ARMCX1, SLITRK1, ADGRF5, FADS6, BANF2, OXER1, SNAI2, SHKBP1, FAM81B, C17orf107, PFKFB1, APOB, GAL3ST2, C16orf78,
ARHGAP21, ZNF737, KRT17, SPATS2L, BOLL, IRX4, HOXD11, COL11A2, BOD1L2, ZNF487, TWIST1, DHRS9, KCNC2, KRTAP5-7, CEP250, RFFL, FAF1, RBM15, KDF1, SCN11A, SECISBP2, CERS2, C2orf42, MRPS35, ZC3H7B,
MAP1LC3B, TRAPPC11, PIK3R1, PCOLCE, PTCD2, CEP120, LRP10, TRPT1, VPS11, MYCBP2, PTPRM, C8orf88, WDR19, GPR158, DOCK5, MTRES1, PQBP1, TANGO2, UGT3A2, GTF3C1, ANO9, ZXDB, KLHDC8A, TMED8, GTF2F1,
ITPRIP, NELFE, IFNLR1, WWOX

Decreased expression (119):
FOSL2 ZNF430 PAQR5 CCDC22 SZT2 SPATA2L SPATA45 VWA2 PPP1R36 THAP3 CDC6 TRDN PNPLA7 ME1 IL4I1 FMNL3 EQTN WDR5B SLC5A8 FAM167B SDCBP EGFLAM NAGS TFB1M ADAMTS5
MUC6 NAB2 CLCN2 PTPRQ NPIPB9 UBN2 TMOD1 ARHGAP45 SELENOT SEPTIN5 SMIM36 PIERCE1 H2BC13 IFT70B LDB3 BCAN NPNT PLEKHA7 OAF C1QTNF2 CLSTN1 GPR137 PYROXD2 DUSP18 MFSD1
LIPT2-AS1 DNAH3 VWA1 NCAPH UPK2 DPP4 MAP3K13 AQP3 PXT1 PIH1D2 HSD17B14 TTLL11 EXOSC1 F10 SLC27A3 ERICH6 ZNF142 IL11 CLCNKA RUMY1 LTBR MYLK3 FXYD6 ACAD8 NOTCH4
NTN5 ZNF396 TNS2 STEAP1 KLK4 LRRC37A3 COL1A2 RBM7 ALOX5 FMO5 HTR2B BEAN1 SHC2 ADGRF3 SHROOM2 CEP41 RRAGA ABCD4 EEF1AKMT3 DNM3 PRKG2 ADNP RYR3 TRPM6 USP54
FBXO34 GLG1 ENTPD4 TMEM218 ELP1 NID2 RNF150 RPL28 NCALD UBR2 PGBD1 MEGF10-DT METTL23 SETX CAT TMEM144 CHRM2 ANKRD27 FEZ1

Gene list: GSDMB
gasdermin B. This gene encodes a member of the gasdermin-domain containing protein family. Other gasdermin-family genes are implicated in the regulation of apoptosis in epithelial cells, and are linked to cancer. Multiple transcript variants encoding different isoforms have been found for this gene. Additional variants have been described, but they are candidates for nonsense-mediated mRNA decay (NMD) and are unlikely to be protein-coding. [provided by RefSeq, Sep 2009] (NCBI Entrez Gene Database, 55876)
